Organism: Mus musculus
Source: Enrichr library SysMyo Muscle Gene Sets
Set type: genes differentially expressed in disease samples or models against controls
Resource: http://sys-myo.rhcloud.com/

Down-regulated or lower (300):
Aamdc, Abcc9, Acadm, Ache, Acsl6, Actn2, Acyp2, Adam19, Adamtsl5, Adss1, Akt1, Aldoa, Alpk3, Anxa7, Anxa8, Aopep, Ap4s1, Apbb1, Apobec2, Arl4a, Armh4, Arpp21, Art1, Arx, Asnsd1,
Atp13a3, Atp1b2, BC051019, Bcam, Bex1, Bloc1s1, Bmp8b, C1ql3, Ca3, Cacna1h, Cacna1s, Cacna2d1, Camk2b, Cap2, Capn1, Capn3, Casq1, Cav3, Cavin4, Ccdc90b, Ccn2, Ccnd3, Ccng2, Cd151, Cd24a,
Cd5, Cdh13, Cdh15, Cfl2, Chi3l1, Cirbp, Ckm, Cmya5, Coq9, Cox8b, Cpe, Crlf1, Crym, Csdc2, Csrp3, Ddc, Ddx54, Deptor, Dexi, Dlgap4, Dusp14, Dusp6, Egr1, Ehbp1l1, Eid1,
Eno3, Erbb2, Ercc1, Etfbkmt, Fam174b, Fbxw7, Fem1a, Fez2, Fgfrl1, Fhl1, Fhod3, Fig4, Fn3k, Fndc4, Fst, Fxyd1, Fxyd6, Rufy3, Fyco1, Fzd9, Gabrd, Galnt11, Gamt, Gask1b, Gja3, Gja5,
Glo1, Glrx2, Gmpr, Gpr37, Gprc5c, Gsdme, Gss, H1f2, H2bc4, H3c15, H4c8, H4c9, Hbegf, Hes6, Hhatl, Hipk3, Hras, Hspb2, Hspb3, Hspb7, Hsph1, Idh3g, Ier3, Igfbp3, Inpp5a,
Inppl1, Irag1, Irx3, Irx5, Itga9, Itgb1bp2, Itgb6, Itm2a, Jph1, Jup, Kctd9, Kdm7a, Klf5, Klhl13, Klhl24, Kremen1, Large1, Ldb3, Limch1, Lmcd1, Lmo7, Lmod2, Lynx1, Macrod1, Map1lc3b,
Map3k7cl, Map7d1, Mapkapk2, Mb, Mef2c, Meg3, Mfap4, Mgst3, Micu1, Mllt11, Mospd1, Pfn2, Mpi, Msln, Mustn1, Mvp, Mybph, Myf6, Myh2, Myh4, Myh8, Myl12a, Myl4, Myl9, Myom1,
Myot, Myoz2, Nab2, Nav2, Ndrg4, Ndufa13, Ndufb10, Ndufv2, Neat1, Nectin3, Neurl1a, Nipsnap2, Npnt, Nrbp1, Nrk, Nsun4, Obsl1, Orai1, Osbpl5, Pacsin1, Pacsin3, Palmd, Pals2, Parp3, Patj,
Pdcd4, Pde2a, Pdk2, Pdlim4, Pgam2, Pgap4, Pink1, Pja2, Pkia, Pkig, Plpp7, Pmepa1, Pold4, Popdc2, Ppm1b, Prdx2, Prkcq, Prss23, Prxl2b, Psmd7, Psme4, Pxn, Rab40b, Rab4a, Raf1,
Ramp1, Rb1, Rbfox1, Rbm38, Rftn2, Rhoq, Ric8a, Rilpl1, Rnf7, Rtn2, S100a6, Sbk1, Cd36, Sccpdh, Scel, Sec23a, Serpinb1a, Sgcg, Sh3bgr, Shisa2, Sipa1l2, Skp1, Slc60a1, Slc8a3, Sln,
Smpx, Smtn, Smyd1, Snap91, Sorcs2, Sox11, Spast, Ss18l2, Stard10, Stk11ip, Stmn2, Strn3, Sync, Sypl2, Tacc2, Tas1r1, Tbx15, Tcap, Tceal1, Tceal8, Tesk1, Tgfb3, Tmem119, Tmem132a, Tmod1,
Tnfrsf19, Tnnc2, Tnni1, Tnni2, Tnnt2, Tnnt3, Tpbg, Tprg1l, Trbj2-1, Trp53inp2, Trp63, Tsc22d4, Tspan9, Txlnb, Ube2d1, Ube2f, Ugp2, Unc13b, Uqcrh, Uso1, Vbp1, Wif1, Wsb2, Zfp106

Set: MGS256 Murine prim myotube pRb null v normal GSE10428
Study: GSE10428
